Organism: Homo sapiens
Source: Harmonizome dataset Tahoe Therapeutics Tahoe 100M Perturbation Atlas
Set type: drug perturbation
Association: gene-drug perturbation associations by differential expression of gene following drug perturbation
Measurement: gene expression by RNA-seq

Increased expression (74):
EXT1, NKD1, SEMA3A, IGF2, PDE4D, ZMYND8, LRRFIP1, SEMA3C, GBE1, NDRG1, LAMA4, LDHA, PLOD2, HERC4, POTEF, ASPH, NCOA3, PTPRM, LMO7, OGA, INTS6, NAP1L1, MYO1E, MON2, PDLIM5,
MAML2, SPAG9, IGFBP5, KIZ, ZBTB20, PITPNC1, DDX56, CDH13, PRRC2C, PALM2AKAP2, SAMD4A, SERPINE1, NPAS2, EFNA5, ITGB1, DST, STK24, PTPRK, ACACA, PRELID2, IGFBP3, SMYD3, SYT1, RPL35A, CMIP,
SOS1, RABGEF1, MKLN1, MYOF, FTL, YWHAB, USP34, ROBO2, FHIT, SMURF2, ERO1A, IMMP2L, GPC6, BNIP3L, AHNAK, RPL8, DSCAM, NF1, EGFR, SBF2, DCBLD2, HSP90AB1, CTNNA1, PGK1

Decreased expression (57):
- TMSB10 (thymosin beta 10)
- FN1 (fibronectin 1)
- PTMA (prothymosin alpha)
- MMAB (metabolism of cobalamin associated B)
- ARID2 (AT-rich interaction domain 2)
- RBPJ (recombination signal binding protein for immunoglobulin kappa J region)
- VIM (vimentin)
- HNRNPA2B1 (heterogeneous nuclear ribonucleoprotein A2/B1)
- LPP (LIM domain containing preferred translocation partner in lipoma)
- RPS6 (ribosomal protein S6)
- ATP2B1 (ATPase plasma membrane Ca2+ transporting 1)
- AKAP12 (A-kinase anchoring protein 12)
- ANKRD12 (ankyrin repeat domain 12)
- CD44 (CD44 molecule (IN blood group))
- B2M (beta-2-microglobulin)
- FNDC3B (fibronectin type III domain containing 3B)
- PRKCA (protein kinase C alpha)
- KCNQ5 (potassium voltage-gated channel subfamily Q member 5)
- DPP10 (dipeptidyl peptidase like 10)
- ESYT2 (extended synaptotagmin 2)
- THSD4 (thrombospondin type 1 domain containing 4)
- COL6A3 (collagen type VI alpha 3 chain)
- WSB1 (WD repeat and SOCS box containing 1)
- PDE3A (phosphodiesterase 3A)
- MED13L (mediator complex subunit 13L)
- KCNMA1 (potassium calcium-activated channel subfamily M alpha 1)
- INHBA (inhibin subunit beta A)
- PSD3 (pleckstrin and Sec7 domain containing 3)
- LIMS1 (LIM zinc finger domain containing 1)
- HSP90AA1 (heat shock protein 90 alpha family class A member 1)
- SLTM (SAFB like transcription modulator)
- NALF1 (NALCN channel auxiliary factor 1)
- TRIO (trio Rho guanine nucleotide exchange factor)
- ANXA2 (annexin A2)
- GAPDH (glyceraldehyde-3-phosphate dehydrogenase)
- SEC31A (SEC31 homolog A, COPII component)
- KMT2E (lysine methyltransferase 2E (inactive))
- HSPA5 (heat shock protein family A (Hsp70) member 5)
- PTGS2 (prostaglandin-endoperoxide synthase 2)
- CD55 (CD55 molecule (Cromer blood group))
- MAP4K4 (mitogen-activated protein kinase kinase kinase kinase 4)
- MT2A (metallothionein 2A)
- RAD51B (RAD51 paralog B)
- ITGA2 (integrin subunit alpha 2)
- ACTG1 (actin gamma 1)
- RPS3 (ribosomal protein S3)
- ERRFI1 (ERBB receptor feedback inhibitor 1)
- P4HB (prolyl 4-hydroxylase subunit beta)
- AGAP1 (ArfGAP with GTPase domain, ankyrin repeat and PH domain 1)
- HSP90B1 (heat shock protein 90 beta family member 1)
- TPT1 (tumor protein, translationally-controlled 1)
- HNRNPC (heterogeneous nuclear ribonucleoprotein C)
- PARD3 (par-3 family cell polarity regulator)
- RPL12 (ribosomal protein L12)
- PABPC1 (poly(A) binding protein cytoplasmic 1)
- MAML3 (mastermind like transcriptional coactivator 3)
- NFAT5 (nuclear factor of activated T cells 5)

Gene list: Tofacitinib (citrate)_NCI-H596
Tofacitinib (citrate) perturbation in NCI-H596 cell line (Tahoe Therapeutics)
